Organism: Mus musculus
Source: Enrichr library RNAseq Automatic GEO Signatures Mouse
Set type: genes differentially expressed between conditions of a GEO RNA-seq study

Up-regulated or higher (250):
Akap12 Tgif1 Bcar1 Lasp1 Timp3 Cttnbp2nl Cebpd Acta2 Coq10b Nipa2 Hspa8 Rusc2 Mapre1 Errfi1 Pfn1 Frmd6 Ell2 Tmsb4x Lrrc8a Smad7 Rheb Actg1 Cnnm4 Nuak2 Gprc5a
Noct Ereg Ptgs2 Asb5 Ilk Siral2 Eif1 Sele Vasn Dusp6 Flna Siglecg Abracl Pvr Stk40 Fscn1 Zyx Glipr2 Actb Tgfb1i1 Ube2j1 Amotl2 Cnn3 Hspa5 Fermt2
Ier3 Ugdh Serpine1 Fhl1 Tpst2 Zbtb21 Ube2d3 Ccdc71l Tnfsf18 Tpm4 Rhoj Ctdp1 Pdlim7 Csnk1e Nfe2l2 Akirin1 Cldn12 Nfatc2 Lamc2 Tiparp Eif4a1 Tcim Cfl1 Klhl21 Tac1
Mcam Plekho2 Ptpn12 Vamp3 Fgf7 Tlnrd1 Ccl2 Hycc2 Vasp Gm16184 Itgb1 Nectin2 Aopep Eva1a Cnn1 Ippk Csrp1 Ptbp1 Sgk1 Lin7c Prss23 Ccnyl1 Trim56 Fam91a1 Htr1b
Ccn2 Spry4 Rnft1 Actr3 Dot1l Ist1 Hbegf Kctd10 Arid3b Etf1 Rap1b Spry2 Ptger4 Isy1 Bag2 Micall1 Thbs1 Abl2 Map2k4 Cavin1 Nfkb2 Dusp10 Vim Myc Plau
Pom121 Eloc Tuba1c Hspb1 Got1 Mapkapk2 Gfod1 Pxdc1 Rhob Dusp5 Has2 Ptp4a1 Vegfa Myo1c Amigo3 Fgl2 Bcl3 Ccn1 Tnfrsf12a Azin1 Zfp281 Mob3a Epha2 Mapk6 Zc3h11a
Cct4 Pdcl3 Hspa4 Dlx2 Hk2 Cebpb Vps37b 4930523C07Rik Ing5 Agpat4 Ets1 Arl4c Csf3 Arf4 Litaf Syde2 Rnf19b Fhl3 Tpm1 Arih1 Myadm Slc7a1 Usp16 Cldn4 Arpc4
Krtap1-5 Slco4a1 Uap1 Sdc4 Dusp4 RP24-560O24.2 Zswim6 Tmem41b Tatdn2 Qsox1 Zcchc2 Ppp1r18 Ehd4 Cdr2 Tmem123 Lmna Ube2f Fosl1 Chka H2-M9 Ywhaz Rab3ip Tubb6 Tagln Adipor1
Atosb Tmem63b Katnbl1 Tes Usp36 Yrdc Aste1 Mat2a Slc2a1 Rassf1 Pgm1 Hlx Metrnl Myl12a Gcnt2 Cfap43 Nppb Purb Loxl4 Stx11 Wdr1 Flnc Mtmr10 Tmed5 Map1lc3a
Ccnt1 Pip5k1a Atp1b3 Arln Arih2 Appbp2 Picalm Dstn Cnn2 9130008F23Rik Id1 Ttll3 Zfp568 Fem1b Nabp1 Pdlim5 Vcl Rnd1 Rgs16 Srxn1 Relt Ndel1 Ctps1 Dnajb4 Lce1f

Down-regulated or lower (250):
1600014C10Rik, 2510009E07Rik, 2610008E11Rik, 4931414P19Rik, 5730409E04Rik, 5730455P16Rik, 6430550D23Rik, A930004D18Rik, Abhd18, Adamts15, Adck2, Alx4, Amer1, Ankmy2, Ap3m2, Aspm, Atf7ip, Atosa, Auts2, B3galt4, B4galt4, Bcl11b, Bcl6, Bcl9l, Bicdl1,
Bivm, Bmf, Casp9, Cbfa2t2, Cbx2, Ccna2, Ccng2, Cdan1, Cdca2, Cdkn1b, Cdkn2d, Cep57, Cep97, Cfap97, Chaf1a, Ctcf, Cyp1b1, Dcaf17, Dcaf5, Ddit4, Ddit4l, Dedd2, Dennd2c, Depdc7, Dll1,
Dmrt2, Dnajc28, Dpysl2, Dtx3l, Efna4, Ephb3, Esco2, Evx2, Ezh1, Fam217b, Fam53b, Fan1, Fbxo21, Fignl1, Fignl2, Fn3krp, Foxc1, Foxo3, Fzd10, Fzd8, Gatad2b, GM11518, Gm14416, Gm19026, Gm21970,
Gpr146, Gtf3c5, Guf1, H2bc21, Hemk1, Hexim1, Hoxa13, Hoxa6, Hoxa9, Hoxb3, Hoxd10, Hs1bp3, Hsf2, Hykk, Iffo1, Ifnlr1, Ift70b, Il17rd, Irf1, Irf9, Irgm2, Irs1, Irx1, Irx5, Jade2,
Kansl1, Kcnj2, Kctd18, Kctd7, Keap1, Kif18b, Kif20b, Klf15, Klhdc7a, Kmt2e, Lipe, Lrrc75a, Mab21l1, Mab21l2, Mafb, Mat2b, Mex3a, Mgat3, Mrgpre, Msh6, Mtfp1, Mylip, Mzf1, N4bp1, Napb,
Natd1, Nfic, Nim1k, Nsd1, Nynrin, Orc5, Osr1, Osr2, Oxa1l, Pabpc4l, Pbx2, Pcdh18, Pcgf2, Peli3, Pgpep1, Pias1, Pigc, Pigh, Pigv, Pik3c3, Pik3r1, Pip4p1, Pitx1, Pitx2, Plpp6,
Pml, Pnrc2, Poli, Polr1has, Ppm1d, Ppm1k, Ppp1r26, Ppp1r3b, Ppp1r3c, Prickle1, Prkd2, Prokr1, Proser3, Prtg, Ptgr3, Pygo1, Rad50, Rad51d, Rapgef3, Rasl11b, Rbbp9, Rbm5, Rcor2, Rcor3, Resf1,
Rev1, Rhobtb2, Rilpl1, Rnf152, Runx1t1, Samd1, Sap30, Sdr42e1, Sec22c, Sertad4, Shisa2, Ska2, Skida1, Slx1b, Snai2, Snrk, Snx21, Sp3, Spata2l, Spin1, Stat2, Stoml1, Stx17, Tbck, Tbx15,
Tbx18, Tbx5, Tcaim, Tcta, Tet1, Thtpa, Tmem126b, Tmem209, Tnfaip8l1, Tns2, Trim23, Trim45, Trim46, Tsc1, Ttk, Ubxn2b, Unk, Wdhd1, Wdr91, Ypel2, Zbtb5, Zbtb8a, Zc2hc1a, Zc2hc1c, Zfp174,
Zfp260, Zfp268, Zfp300, Zfp354b, Zfp358, Zfp362, Zfp41, Zfp467, Zfp558, Zfp579, Zfp608, Zfp652, Zfp688, Zfp710, Zfp781b, Zfp808, Zfp810, Zfp874a, Zfp982, Zfp984, Zfyve1, Zhx1, Zic1, Zkscan2, Zscan2

Gene list: Ap-1 Baf Signal-Dependent Selection GSE83295 1
Study: GSE83295
